Organism: Homo sapiens
Source: Enrichr library LINCS L1000 Chem Pert
Set type: genes differentially expressed after treatment with a drug or compound
Resource: https://clue.io/

Up-regulated or higher (78):
- ACO2 (aconitase 2)
- ADIPOR2 (adiponectin receptor 2)
- AKAP13 (A-kinase anchoring protein 13)
- ALDH4A1 (aldehyde dehydrogenase 4 family member A1)
- ANK1 (ankyrin 1)
- APBA1 (amyloid beta precursor protein binding family A member 1)
- ARIH1 (ariadne RBR E3 ubiquitin protein ligase 1)
- ASS1 (argininosuccinate synthase 1)
- BAIAP2 (BAR/IMD domain containing adaptor protein 2)
- BCL7C (BAF chromatin remodeling complex subunit BCL7C)
- BIRC2 (baculoviral IAP repeat containing 2)
- BMP10 (bone morphogenetic protein 10)
- C1orf35 (chromosome 1 open reading frame 35)
- CAMK2B (calcium/calmodulin dependent protein kinase II beta)
- CAPN1 (calpain 1)
- CAPN10 (calpain 10)
- CCNA2 (cyclin A2)
- CCND2 (cyclin D2)
- CCT6A (chaperonin containing TCP1 subunit 6A)
- CD44 (CD44 molecule (IN blood group))
- CLASP2 (cytoplasmic linker associated protein 2)
- CLDN15 (claudin 15)
- CLEC4A (C-type lectin domain family 4 member A)
- COA1 (cytochrome c oxidase assembly factor 1)
- COPS8 (COP9 signalosome subunit 8)
- CPN2 (carboxypeptidase N subunit 2)
- CRELD2 (CRELD disulfide isomerase 2)
- CRYZ (crystallin zeta)
- CUL5 (cullin 5)
- DACT1 (dishevelled binding antagonist of beta catenin 1)
- DCAF11 (DDB1 and CUL4 associated factor 11)
- DECR2 (2,4-dienoyl-CoA reductase 2)
- DHRS12 (dehydrogenase/reductase 12)
- DUSP7 (dual specificity phosphatase 7)
- DYNC1LI2 (dynein cytoplasmic 1 light intermediate chain 2)
- EBP (EBP cholestenol delta-isomerase)
- EI24 (EI24 autophagy associated transmembrane protein)
- ELP4 (elongator acetyltransferase complex subunit 4)
- EPOR (erythropoietin receptor)
- FAM182B (family with sequence similarity 182 member B)
- FBXO9 (F-box protein 9)
- FRS2 (fibroblast growth factor receptor substrate 2)
- FXN (frataxin)
- GAR1 (GAR1 ribonucleoprotein)
- GJD2 (gap junction protein delta 2)
- GPER1 (G protein-coupled estrogen receptor 1)
- GTF2H3 (general transcription factor IIH subunit 3)
- HCCS (holocytochrome c synthase)
- HIGD1B (HIG1 hypoxia inducible domain family member 1B)
- HIGD2A (HIG1 hypoxia inducible domain family member 2A)
- HK1 (hexokinase 1)
- HTRA2 (HtrA serine peptidase 2)
- INE1 (inactivation escape 1)
- INPP5D (inositol polyphosphate-5-phosphatase D)
- KCND3 (potassium voltage-gated channel subfamily D member 3)
- KIF15 (kinesin family member 15)
- LHCGR (luteinizing hormone/choriogonadotropin receptor)
- NPHP4 (nephrocystin 4)
- NRSN2 (neurensin 2)
- NRTN (neurturin)
- NVL (nuclear VCP like)
- ODR4 (odr-4 GPCR localization factor homolog)
- OXA1L (OXA1L mitochondrial inner membrane insertase)
- PDLIM2 (PDZ and LIM domain 2)
- PPP1R14B (protein phosphatase 1 regulatory inhibitor subunit 14B)
- PRR14 (proline rich 14)
- QKI (QKI, KH domain containing RNA binding)
- RAD50 (RAD50 double strand break repair protein)
- SULT1E1 (sulfotransferase family 1E member 1)
- SYNE2 (spectrin repeat containing nuclear envelope protein 2)
- TAF1A (TATA-box binding protein associated factor, RNA polymerase I subunit A)
- TLCD3A (TLC domain containing 3A)
- TRAPPC3 (trafficking protein particle complex subunit 3)
- ZNF821 (zinc finger protein 821)
- ZNF83 (zinc finger protein 83)
- ZSCAN18 (zinc finger and SCAN domain containing 18)
- ZSCAN2 (zinc finger and SCAN domain containing 2)
- ZSCAN5A (zinc finger and SCAN domain containing 5A)

Down-regulated or lower (31):
ARHGAP25, BSPRY, CEP135, MTCL1, EXT2, KLHL21, CHMP6, ZSCAN12, SH3BP5, ZYX, BCR, HNRNPL, FOXO1, CTTN, EML3, GNA11, NALF2, HFE, AGFG2, SESN1, KIF5C, NUSAP1, BATF, HLTF, CCDC15,
GRM2, HS3ST1, NIPSNAP2, EED, CDC20, LPGAT1

Gene set: CPC006 MCF7 6H-pik-90-10.0
